LJP006 SKBR3 24H-nintedanib-10
Homo sapiens, Enrichr library LINCS L1000 Chem Pert

Set type: genes differentially expressed after treatment with a drug or compound
Resource: https://clue.io/

Up-regulated or higher (76):
- BACE2 (beta-secretase 2)
- TIMP1 (TIMP metallopeptidase inhibitor 1)
- STXBP1 (syntaxin binding protein 1)
- HLA-B (major histocompatibility complex, class I, B)
- PHGDH (phosphoglycerate dehydrogenase)
- SLC26A2 (solute carrier family 26 member 2)
- ITM2C (integral membrane protein 2C)
- DHRS7 (dehydrogenase/reductase 7)
- NUCB2 (nucleobindin 2)
- PSMB9 (proteasome 20S subunit beta 9)
- SH3BP5 (SH3 domain binding protein 5)
- SERPINA1 (serpin family A member 1)
- ACP5 (acid phosphatase 5, tartrate resistant)
- NTRK2 (neurotrophic receptor tyrosine kinase 2)
- RFX5 (regulatory factor X5)
- NAV2 (neuron navigator 2)
- CTSL (cathepsin L)
- PMEL (premelanosome protein)
- SEPTIN10 (septin 10)
- PYGL (glycogen phosphorylase L)
- EDN3 (endothelin 3)
- PLEKHA5 (pleckstrin homology domain containing A5)
- DARS1 (aspartyl-tRNA synthetase 1)
- HLA-F (major histocompatibility complex, class I, F)
- VIM (vimentin)
- GOLGA8H (golgin A8 family member H)
- GCH1 (GTP cyclohydrolase 1)
- HTATIP2 (HIV-1 Tat interactive protein 2)
- EMP3 (epithelial membrane protein 3 (MAM blood group))
- DLK1 (delta like non-canonical Notch ligand 1)
- PHYH (phytanoyl-CoA 2-hydroxylase)
- QPRT (quinolinate phosphoribosyltransferase)
- LRP4 (LDL receptor related protein 4)
- LAPTM4B (lysosomal protein transmembrane 4 beta)
- TSPAN7 (tetraspanin 7)
- HLA-DQA1 (major histocompatibility complex, class II, DQ alpha 1)
- MTSS1 (MTSS I-BAR domain containing 1)
- CSGALNACT1 (chondroitin sulfate N-acetylgalactosaminyltransferase 1)
- PCOLCE2 (procollagen C-endopeptidase enhancer 2)
- SLC47A1 (solute carrier family 47 member 1)
- DMXL2 (Dmx like 2)
- HLA-E (major histocompatibility complex, class I, E)
- GLRX (glutaredoxin)
- PSMB8 (proteasome 20S subunit beta 8)
- PLS1 (plastin 1)
- PLIN2 (perilipin 2)
- SLC39A8 (solute carrier family 39 member 8)
- HCP5 (HLA complex P5)
- LGALS3BP (galectin 3 binding protein)
- IFITM1 (interferon induced transmembrane protein 1)
- CYP27B1 (cytochrome P450 family 27 subfamily B member 1)
- SGPP1 (sphingosine-1-phosphate phosphatase 1)
- COL1A1 (collagen type I alpha 1 chain)
- AQP3 (aquaporin 3 (Gill blood group))
- ANPEP (alanyl aminopeptidase, membrane)
- ABHD6 (abhydrolase domain containing 6, acylglycerol lipase)
- HLA-G (major histocompatibility complex, class I, G)
- ALDOC (aldolase, fructose-bisphosphate C)
- ECM1 (extracellular matrix protein 1)
- HLA-DQB1 (major histocompatibility complex, class II, DQ beta 1)
- LGALS1 (galectin 1)
- DDAH1 (dimethylarginine dimethylaminohydrolase 1)
- COL5A2 (collagen type V alpha 2 chain)
- ABCC1 (ATP binding cassette subfamily C member 1 (ABCC1 blood group))
- P2RX4 (purinergic receptor P2X 4)
- FABP1 (fatty acid binding protein 1)
- MAN1A1 (mannosidase alpha class 1A member 1)
- ROBO1 (roundabout guidance receptor 1)
- TPD52 (tumor protein D52)
- SLC27A2 (solute carrier family 27 member 2)
- TRAF5 (TNF receptor associated factor 5)
- RHOBTB3 (Rho related BTB domain containing 3)
- LXN (latexin)
- HLA-C (major histocompatibility complex, class I, C)
- HMGCS1 (3-hydroxy-3-methylglutaryl-CoA synthase 1)
- DSG2 (desmoglein 2)

Down-regulated or lower (74):
KRT7 LEPR CTSE PSENEN KLK10 ATF3 SLC2A1 MYRF GJA1 SOX4 TMEM47 AKR1B10 BCL6 UPK1B KRT17 CCL19 PSCA TNFRSF12A CCL2 RRP15 ARPC4 SFRP4 LTBP3 ACKR1 TM4SF4
IFRD2 ADH1B IGHM GPX3 TAGLN2 TPM1 LSR DSP S100A2 TIMP3 EPHA3 ALDH1A3 BHLHE41 DEPP1 TWF2 PLBD1 DHRS3 EMP1 GLUL KCTD12 SERPINB5 FABP4 SORBS1 SCEL ZFP36L2
LPL MYCBP VTCN1 ANXA10 TFF2 KRT5 KRT14 CLDN18 SERPINE1 HLA-DQA1 ANO1 KRT19 FLNA NEDD9 CFD PAK4 PRKCD LOX IGKV1-5 S100A9 PPP1R14B CX3CR1 KRT13 EFNB2
